CPC011 VCAP 24H-docetaxel-10.0
Homo sapiens, Enrichr library LINCS L1000 Chem Pert

Set type: genes differentially expressed after treatment with a drug or compound
Resource: https://clue.io/

Up-regulated or higher (77):
ACOT13, ANKRD27, AP4S1, APAF1, ARHGDIB, ARHGEF10, ARMC8, ASB1, ASB8, ATF7IP, ATP2B1, ATP5MJ, BAD, BBX, BOP1, BTN3A1, CAMK2G, CAPN6, CASP10, CD163, CD47, CD6, CD84, CDC123, CDH18,
CDKL5, CENPA, CHIC2, CHKA, CIC, CLDN9, CNTLN, COL4A6, COL5A1, CTDSP2, CYP2D6, DAXX, DEGS1, EGFR, EIF4G1, ELK1, ELMO1, EPHB4, FBXL6, FERMT2, FGF18, FGFR2, FRAT2, FRMPD4, FUBP1,
GFI1B, GNAO1, GPATCH3, GPR25, GSTA1, GTF2A1, GUCA2B, H2AC8, HROB, ITGB5, ITIH4, JPT2, KLHL21, KPNB1, LINC01565, LYRM1, NPRL3, OXA1L, OXCT1, PHGDH, PIK3R3, PROS1, PRUNE1, PSME2, STAT5B,
TFDP1, TIMM17B

Down-regulated or lower (37):
TACC2 AURKA BAZ1B TMEM106C DDB2 TMCO1 TMEM267 CDKN2D FLT1 DCAF6 OGFOD3 MAPK13 H2BC8 HNRNPL ACTN4 CAMLG CAPN10 SMNDC1 EFHD1 TRPM3 REEP5 ALDH18A1 ABCA1 APOF ANO10
HSPA1A ABAT NAV2 C6orf62 FST ETF1 ESR1 FLNA GNRHR CPNE6 FASTKD2 H2AC11
